Organism: Homo sapiens
Source: Harmonizome dataset LINCS L1000 CMAP CRISPR Knockout Consensus Signatures
Set type: gene perturbation
Association: gene-gene associations by differential expression of gene A following perturbation of gene B
Measurement: gene expression by L1000 assay

Increased expression (250):
MAP7, SNAP25, SSBP2, WASHC4, SGK1, CA2, BTF3P11, GLIPR1, CLDN10, KRT7, ALCAM, PDZK1, CD40, STC1, GNG11, SPINK2, NNMT, TFPI2, NTS, PDZK1IP1, SNCA, TCL1A, KRT19, DMTF1, PRKACB,
GALNT7, PERP, LY96, TARBP1, GRB7, HEBP2, HHEX, ADAM28, FGF13, PCLO, DEFB1, AP1S1, S100A10, PTK2, UGT2B28, YBX3, CTBP2, BEX4, CXCL8, GABRA5, FADS3, IKBKE, RIDA, YPEL5, PCSK1,
QPCT, ATP6V1D, KRT18, MAP3K5, IDO1, KYNU, PCDH9, BEX3, BCL11A, KCNJ16, CEP15, BCAP29, CD59, SPRR3, TSPAN5, EIF5A, PRNP, VNN1, PPP1R16B, CHGB, HLA-DOB, F2RL1, ASPH, TMEM243, SLC38A1,
AKR1B10, IFT57, ARPC3, PAX5, CXCL9, IFNGR1, RGS5, P2RX5, CLU, ISG20, SC5D, SYT1, STMN2, ADCY1, IGF2BP3, SH3TC1, ITPR1, RRAS2, ANXA1, CHPT1, SLC7A11, PDCD10, CYB5R2, IFI16, TFF1,
SWAP70, TWF1, USP15, SLC38A2, NUSAP1, UTP6, VSNL1, ICA1, CXADR, TXNDC9, AUTS2, TIGAR, GPR37, STK17A, SLC15A2, TAGLN2, TEX10, HP, MME, CARTPT, ZDHHC17, GOLGA8A, UGP2, KRCC1, FABP6,
EPHB6, RAN, TPD52L1, CCNC, STEAP1, PRKAR2B, RNF14, AIM2, DLD, PRKD3, ANKS1B, LXN, ALB, IRF8, CD81, CRYM, NPY, MREG, L1CAM, PARP8, NDUFB5, CAPZA2, CCNG1, RSL24D1, PHLDA2,
SLC27A6, TACSTD2, TSC22D1, SEL1L3, PEX11A, PEA15, GABRA1, RND3, PSMC3, ANXA4, HSPA8, MAP1LC3B, GALNT3, ADM, PTHLH, PHIP, FOXF1, CHN1, CPE, MMP7, ITGB3BP, F3, FGD6, PBX3, NPM1,
RUFY3, FCMR, ETNPPL, SH3BGRL, ST14, APOB, GBP2, CD52, TAGLN3, UIMC1, CRISP3, SINHCAF, CORO1C, STX7, FLT3, WDR91, PAEP, HSD17B2, SCGB2A2, CKS2, ADAT1, COMMD8, ARL1, CXCL12, SCGB1D2,
TMEM126B, COMMD10, SLC25A37, SIK1, FGFR2, HLA-DMB, GULP1, MRPL13, CLDND1, GCC2, YIPF5, NUDT11, ERP44, RPS17, PON3, MS4A1, LYN, FGG, SPA17, IL15, DSE, SLC12A2, LRP2, HSBP1, NKX3-1,
STAG3, PFDN5, SH3GL3, GPNMB, HOXB2, FBXL5, SNAP91, CMTM6, TIMM9, SORD, HAL, HSPA4, CNTN1, AKAP17A, GMFB, RARS1, ADAMTS1, LSM5, NRGN, MCUB, EXOC5, OLFM1, UCHL1, TSPO, KLF6

Decreased expression (250):
NFATC3, TSPAN7, BGN, ALDH1A3, COLEC12, IFITM1, METRN, TGFB3, TIMP3, WDR7, DNAJA3, ASPN, CD93, MT1E, GNAI1, MMP1, PTGS2, ARID4A, SFRP4, CDC20, GLOD4, COL5A1, ISG15, FBLN1, COL3A1,
MX1, IFITM2, SLIT2, COL6A3, AEBP1, POSTN, LCP1, COQ8A, TWIST1, ID4, COL11A1, ZNF423, MX2, PSTPIP2, DCN, IFI44L, SULT1A1, LAMA4, CHKB, MT1F, COL5A2, NID1, PDGFRB, S100A8, COMP,
ISLR, MT1H, RNF167, MT1X, MT1G, RXRA, SCUBE2, PTCH1, EDNRA, GOLIM4, SLCO2B1, ECM2, PRPF8, AK1, CCN2, IFIT1, UNC13B, C1QA, CXCL3, RAPSN, ADGRF5, SRC, STXBP2, LGALS13, COG7,
KIFAP3, HBB, C5AR1, CD320, MFAP2, GPX7, CDH11, THBS4, EGFL6, IFITM3, LRRC15, CST7, LRRC17, OLFML3, IGF1, NOTCH1, CRISPLD2, FCER1G, LGALS3BP, THBS1, IGFBP5, OLFML2B, MINK1, USP18, SRPX,
FUS, SORBS1, MEIS2, SPARCL1, NKG7, COL14A1, CD14, MT2A, FXYD6, CLIP2, AQP3, SIX1, SMAD6, PHLPP1, CES1, ACADVL, NEDD9, LAMP3, MXRA5, BST2, FRZB, PRDX2, TFF3, TGFBR3, FCGR2A,
ADIRF, AOC3, RCAN1, SMAD7, GAS1, MT1HL1, PRR5, CMAHP, FMOD, CEL, CHRDL1, GPM6B, FKBP11, NSMF, PCOLCE, NFAT5, ABAT, DMD, CYP27B1, FCGR3B, CFB, VKORC1, KAZN, OASL, VAMP2,
MSX1, SLC39A4, ZEB2, MT1M, CTDSP1, TGFB1I1, CILP, FBLN2, TRIP10, NID2, INHBA, TECR, PTN, IFI6, ADORA2B, MCUR1, ALDH3A2, SULT1A2, TNS3, ADCY7, ENO3, HPSE, EPHB2, CCL4, A2M,
HTRA1, SF3A2, TRIB2, F13A1, ANGPTL2, CRABP2, ABCA8, ETV5, PTGES, PLSCR3, PDLIM2, RRBP1, EFEMP1, PFKL, KCND3, TNNC1, CX3CR1, SDC3, PTGER4, RANBP9, XAF1, MXRA8, CKM, KHSRP, DYNLL1,
NR1D2, TJP2, H1-0, FCGR2B, NOTCH3, RNF144A, MDC1, CDH17, SOBP, GPI, LAMB2, ABCC3, SYT11, COL2A1, CTSH, ICAM2, RNASE1, DDAH1, COL16A1, PPP1R10, GSTA4, CYP1A1, SLC25A11, ADCY9, STK38,
EPB41L1, UPF1, COX7A1, LRP1, FKBP9, JRKL, AMOTL2, C1QB, OXA1L, ACP5, TNS1, AKAP8, ANKRD17, EFNB2, CALR, SEC24C, PDGFRA, RHOBTB1, PRSS21, RCAN3, KLHL21, PRTN3, CARMIL1, PRKDC, SPOCK2

Set: IL15RA
interleukin 15 receptor, alpha. This gene encodes a cytokine receptor that specifically binds interleukin 15 (IL15) with high affinity. The receptors of IL15 and IL2 share two subunits, IL2R beta and IL2R gamma. This forms the basis of many overlapping biological activities of IL15 and IL2. The protein encoded by this gene is structurally related to IL2R alpha, an additional IL2-specific alpha subunit necessary for high affinity IL2 binding. Unlike IL2RA, IL15RA is capable of binding IL15 with high affinity independent of other subunits, which suggests distinct roles between IL15 and IL2. This receptor is reported to enhance cell proliferation and expression of apoptosis inhibitor BCL2L1/BCL2-XL and BCL2. Multiple alternatively spliced transcript variants of this gene have been reported.[provided by RefSeq, Apr 2010] (NCBI Entrez Gene Database, 3601)
Link: https://ncbi.nlm.nih.gov/gene/3601
